Organism: Homo sapiens
Source: Enrichr library Disease Perturbations from GEO
Set type: genes differentially expressed in disease samples or models against controls
Resource: http://www.ncbi.nlm.nih.gov/geo/

Up-regulated or higher (265):
WEE1, DUSP6, SLC22A31, OTUD7B, NRIP1, HAUS1, G3BP1, TMEM37, FA2H, LOC642776, FBXW5, CHI3L2, BMI1, SLC71A2, TIMM9, EID2, ZNF821, NECAP2, CBLN4, DACH2, IRF2BPL, EEIG1, SMARCE1, ETS1, SDC3,
EPCIP, URI1, DUSP1, LMF2, TEX261, TMEM161B, PLAC8, OR10AC1, KLF6, CAT, NTNG1, DNASE1L3, MYH15, HLA-J, TMX1, LCP1, SLC6A3, TEX264, SMOC1, DCANP1, EXOC6B, HES6, SRF, VSIG10L, PRR15,
DDX6, FGD1, PSMD3, USP31, CTSG, NOL4L, PAPSS2, LOC100288869, APBA1, BEST4, TCP11, TMEM160, TRIB2, CHMP6, GTF3A, RAB40B, DCSTAMP, COMMD4, MYOF, LNPEP, CYP3A5, MAFB, UBE2J1, NT5E, CHST12,
BCAS3, LINC02249, FAM174B, COMMD10, ACP6, IFNAR2, GPBAR1, CD14, ADD3, ZAP70, GBP5, MAL, OXTR, SELPLG, CYP4F29P, GMIP, SCAMP2, EDN3, RBSN, SPRYD3, PRSS53, STX1A, CAMK2D, HINT2, AP2M1,
EGR1, ZSWIM5, ATAD3A, ARL5A, AARS2, MROH5, CCDC71L, MAOA, ADORA3, SLFNL1, EIF3E, SAMSN1, HJURP, BDH2, KCNS1, TBX2, TIFAB, BAZ1A, AIDA, EPHA1, VCX, MELK, CD47, ING5, PUS1,
SSR2, TSC22D3, NAPSB, PPP5C, VAMP5, NDN, ST6GALNAC6, POLR2D, FNBP1L, SMO, OAS3, SND1, NEIL2, LAX1, NMI, FABP1, ACTR2, DYRK2, RFK, GPATCH3, TRIM14, PRKCH, FAM241B, RPL13AP17, GLTP,
RASA2, LEF1, CCR10, KIF21A, C12orf75, SCGB2B2, CCNY, LIPA, ARVCF, IKZF3, OR7E4P, BAP1, MAP3K7, ITGB3BP, BIRC6, TMEM176A, FTMT, TSLIG2, ZFP30, RPP25, GTSF1L, SLC38A1, KIAA1671, CTCFL, CMPK1,
MSH5-SAPCD1, ESYT1, ZNF354B, SYNE2, ATP2A3, NRGN, FSHR, NINJ2, C6orf136, RDH13, ITM2A, CD52, EMC4, ANKIB1, TMEM245, SLC19A2, CD48, RBM15B, CPO, TIAM2, IL32, CDR2, GBP1, PRKCA, TUBGCP6,
DRC10, MMP14, RNF214, CDH2, RAPGEF2, GJB1, RHOH, FCRL1, UTF1, CEP120, ZGRF1, CALD1, CD3E, SOD3, DSTYK, RCAN3, RNPEPL1, CABYR, SMAD3, ERVK3-2, MYRFL, FAM27E3, IL17RD, CBX4, CCNJL,
TAP1, MICAL3, ANAPC13, GABRA6, BCL2A1, C6orf62, RXFP4, MYCBP2, CCND2, PCDHGA10, RGCC, PDHB, TEP1, CCIN, FRMD6, MTDH, FOXH1, L3MBTL2, ZNF83, FOS, SELL, SAMHD1, HS3ST2, FANCC, HIGD2A,
ADISSP, RAPGEF5, ENPP1, AGK, TRIM40, LSM1, RFX3, PGGHG, SQLE, PLCD3, CEP83, VDAC1, LARP1, TNFRSF25, KLK14

Down-regulated or lower (335):
ABCC8, ABRA, ACP1, ACY3, ADPGK, AGTPBP1, AHCTF1, AHSA1, AKR1C3, ALAS1, ANKRD9, ANLN, APOB, ARL8B, ARMCX1, ARRDC2, ASAH1, ASB17, ATIC, ATP7A, ATPSCKMT, BASP1, BHLHE40, BNIP3L, C9orf72,
CACNA1H, CCNH, CD1C, CD2AP, CD300C, CD83, CDCA3, CDK1, CDK6, CDS1, CDYL, CERS5, CFAP263, CFHR4, CGA, CHMP2B, CHORDC1, CHST15, CKS2, CNIH1, COMMD3, CSF1R, CST5, CSTF3, CTDSPL,
CTNNB1, CTPS2, CTSB, CYP1B1, DACT2, DCTD, DCTN4, DDIT4, DLX6, DNAAF5, DNAJA1, DNAJA1P5, DNAJA4, DNAJB1, DNAJB9, DNAJC25-GNG10, DNASE2B, DOLPP1, DSP, DUSP21, EFNA1, ELAVL1, ELP1, EMD, EPN2,
ERF, FAHD1, FAM110D, FAM162A, FAM20A, FAM81A, FBXO2, FBXO22, FBXO3, FBXO5, FGB, FGL1, FH, FKBP6, FNDC3A, FOSL2, FRS2, FSCN3, FTSJ3, FYRD1, GABARAPL1, GCNT3, GJA1, GK, GNA13,
GNAO1, GOLGA4, GPC3, GPN1, GTPBP10, H2AC1, H2AC14, H2AC18, H3-3A, HACD3, HADH, HDGFL3, HERPUD1, HES4, HES5, HESX1, HIF1A, HK2, HMOX1, HRK, HSP90AA1, HSP90AA2P, HSP90AB1, HSPA1B, HSPA6,
HSPA8, HSPD1, HSPE1, HSPH1, HYAL2, ICAM5, IFRD1, IGFBP4, IGFBP5, IGKV3-11, IKZF5, IPO11, ISCA1, ITIH2, IVNS1ABP, JAGN1, KCNK3, KCTD9, KDM4D, KIF6, KNCN, LAMC1, LCORL, LHX1, LOC100131170,
LRP11, LRP5L, LRRC41, LUM, MAD2L1, MAN1A1, MAPRE2, MARK3, MAT2A, METTL3, MID1IP1, MINPP1, MIS18BP1, MMACHC, MMP17, MRPL13, MRPS18A, MS4A5, MS4A7, MSX2P1, MT1A, MT1B, MT1E, MT1H, MT1HL1,
MT1L, MT2A, MTMR9, MTNR1B, MTSS1, MXD1, MYLIP, MZT1, NCOA2, NDEL1, NDRG1, NDUFA8, NEU1, NIPA2, NKRF, NOAZFP, NOTCH3, NUDT15, NUDT17, OPN3, OR12D1, OR6A2, ORC1, OSER1, P4HA1,
PAMR1, PCDH15, PCDHA9, PCYT2, PGM3, PGM5, PGS1, PHLDA2, PIGA, PIN4, PJA2, PLBD1, PLEKHS1, PLIN2, PLRG1, PM20D2, PNN, PODXL, POU1F1, PPAT, PPDPFL, PPIG, PPM1H, PROK2, PROM1,
PRR18, PSAT1, PSMD6, PTBP2, PTGS2, PYCR2, PYGL, QPCT, RAB30, RAD18, RANBP3L, RARS1, RASA1, RASGRP4, RBBP6, RDX, RELT, RGS2, RIPK1, RMC1, RNF17, RNF2, RNF40, RPGRIP1, RUNDC3A,
SACS, SAFB, SAMD8, SCARB1, SDAD1, SDCBP, SEMA6D, SIRT2, SLAIN1, SLC17A1, SLC1A4, SLC25A37, SLC2A3, SLC46A2, SLC67A2, SMARCA1, SMIM15, SNCB, SNRNP48, SOCS2, SPRY1, STARD4, STX3, SWAP70, SYPL1,
TAF5, TARS1, TAT, TAX1BP3, TBL2, TCP1, TCTN1, TFAP2A, TFAP2C, TFE3, TFPI2, TFRC, TGM7, THBD, THY1, TIMM8A, TIRAP, TM4SF1, TMCC1, TMEM156, TMEM177, TMEM33, TMEM98, TNFRSF10B, TPD52L1,
TRAM2, TRAPPC3, TRIB3, TRIM24, TSPAN7, TTC19, TTTY18, TUSC3, TXNRD1, UAP1, UBA5, USPL1, VASH1, VEZT, VLDLR, VNN1, VNN2, VPS45, WDR44, WDR49, WNK4, WRN, WTIP, XPO1, YIF1A,
YWHAG, ZAN, ZC3H4, ZFAND2A, ZFAND5, ZFYVE26, ZNF217, ZNF354A, ZNF589, ZWILCH

Gene set: Leukemia, Adult T Cell C0023493 human GSE10789 sample 351
Study: GSE10789
